# Lncrna Bc030870 Gland Proliferation GSE113178 1

Organism: Mus musculus
Source: Enrichr library RNAseq Automatic GEO Signatures Mouse
Set type: genes differentially expressed between conditions of a GEO RNA-seq study

Up-regulated or higher (250):
Abca3, Abcc4, Abhd4, Acsl4, Adamts15, Aif1l, Ak1, Aldh1a1, Aldh2, Aldh3a1, Alpk1, Anks4b, Aplp2, Apob, Areg, Arf3, Arfgap3, Arhgap27, Arhgef10l, Arhgef40, Atp6v1b2, Atp9a, B4galnt1, Baiap2l1, Bmp1,
Bmp4, Btg2, C3, Capn5, Ccl2, Ccl20, Ccl7, Ccng1, Cd109, Cd14, Cd81, Cd82, Cdc42bpg, Cdh1, Cdh17, Cdkn1a, Celsr1, Cerk, Ces2g, Cfb, Cgnl1, Chmp4c, Clca3b, Clu, Cp,
Cpt1a, Creg1, Ctnnal1, Ctnnb1, Ctsb, Ctsd, Ctsh, Ctsz, Cxcl1, Cxcl16, Cxcl5, Ddit4, Dglucy, Dnajc22, Dock4, Dsp, Dstn, Dusp6, E2f2, Ecm1, Lbp, Emp3, Endod1, Ephx1, Epn3,
Eps8l2, Ereg, Esd, Etl4, Ets2, Eva1c, F2rl1, Fas, Fbxl20, Fermt1, Fndc3a, Foxred2, Galk2, Gclc, Ghitm, Gimd1, Gpr137b, Gsap, Gsdmd, Gsta1, Gsta4, Gstm1, Gstm5, Gsto1, Gusb,
H6pd, Herpud1, Hk1, Hpx, Hspb8, Idh1, Ifngr2, Igf2r, Ikbke, Il18rap, Il22ra1, Inka2, Inpp4b, Iqgap2, Itga2, Itga6, Itgb3, Itgb4, Itgb7, Itm2b, Itpr2, Kif13b, Mpp1, Kifc3, Kpna2,
Lcn2, Lgals2, Lgals3, Lgals3bp, Lgals4, Lipa, Lmo7, Lrig1, Lrp1, Lrp10, Ly6a, Ly6e, Mal, Mdm2, Mgat3, Mgat5, Mgst1, Mindy1, Mlkl, Mlph, Mmp10, Mmp13, Msln, Mxd4, Mylk,
Myo15b, Myo1d, Naip2, Ndfip2, Neurl3, Notch1, Nt5e, Ntn4, Pacsin2, Paqr7, Parm1, Pbxip1, Pcsk6, Pik3c2g, Pilra, Pilrb1, Pilrb2, Plac8, Plat, Plce1, Plscr1, Prdx5, Prxl2a, Ptgs1, Rab32,
Rab38, Rassf6, Rhbdf2, Ripk4, Rnd1, Rnf169, RP24-560O24.2, Rps6ka1, Saa3, Sat1, Scn8a, Secisbp2l, Sel1l3, Selenop, Sema3c, Sema3e, Serpine2, Sesn2, Spp1, Sgsh, Sh3bgrl2, Sh3tc1, Shc1, Shroom4, Shtn1,
Slc11a2, Slc12a2, Slc16a2, Slc19a2, Slc25a37, Slc26a2, Slc2a9, Slc39a4, Slco2a1, Snrk, Xdh, Sorl1, Spata13, Spint2, Sprr1a, Sqor, St3gal1, Stard10, Stom, Sulf2, Susd6, Svil, Tenm4, Tgm2, Tm4sf1,
Tmbim1, Tmbim6, Tmem176a, Tmem176b, Tmem43, Tmt1a, Tnfrsf10b, Tnfrsf1b, Tnip3, Tns2, Tnxb, Tob1, Tor4a, Trp53inp1, Tubb2a, Tuft1, Ugdh, Ugt1a6a, Ugt1a7c, Vcl, Vil1, Vnn1, Zfp219, Zfp365, Zfpm2

Down-regulated or lower (250):
Abcg2, Adam12, Adam23, Adamts1, Add2, Adgrl3, Ahr, Akap12, Alpl, Angptl2, Anln, Anxa6, Arhgap11a, Arhgap19, Arhgap10, Aspm, Rad54l, Aurkb, B4galt2, Bmp2, Bmp2k, Brip1, Bub1, Bub1b, Ccbe1,
Ccl9, Ccn1, Ccna2, Ccnb1, Cdc45, Cdca4, Cdca5, Cdh2, Cdk14, Cdk5rap2, Cdkn2a, Celf2, Cenpe, Cenpf, Cenpi, Cep55, Chaf1b, Chd7, Chn1, Chst15, Chtf18, Ckb, Clspn, Col27a1, Col5a1,
Col6a2, Col7a1, Cttnbp2nl, Dbf4, Dennd4a, Cit, Dhfr, Dnmt1, E2f8, Eif5a2, Eme1, Eml1, Epha7, Ercc6l, Exo1, Exoc3l4, Eya4, Ezh2, F2r, Fancd2, Fancm, Fat4, Faxc, Fbxo5, Fez2,
Fgfr2, Fgfr3, Fkbp3, Flnc, Flt1, Fn1, Foxf2, Foxj1, Foxm1, Frmd6, Fstl1, Gde1, Gjc1, Gli3, Glipr2, Gm8730, Gm9625, Gnb4, Gpx8, H1f2, H1f4, H1f5, H3c2, Haspin, Haus6,
Hmgb2, Hoxb7, Hoxb9, Hs6st2, Hspb1, Ifit2, Igsf11, Il11, Incenp, Inhbb, Iqgap3, Irs1, Isg20l2, Jph1, Kif11, Kif14, Kif15, Kif18a, Kif18b, Kif23, Kif2c, Kif4, Klhl22, Kntc1, Lamb1,
Lancl3, Lig1, Lmnb1, Lpcat1, Lrrc8c, Ly75, Mad2l1, Map1b, Map2, Mcm10, Mcm2, Mcm3, Mcm5, Mcm6, Mcpt1, Med14, Megf6, Melk, Mfhas1, Mki67, Mpdz, Mthfd2, Mybl2, Mycl, Myh10,
Myo9a, Nasp, Nav2, Ncam1, Ncapg, Ncapg2, Nectin3, Nin, Npr3, Nr1d2, Nrp1, Nt5dc2, Olfml2b, Orc2, P3h2, Padi1, Pals2, Pcbp4, Pcdh19, Pcgf6, Pcolce, Pcolce2, Peg12, Pitrm1, Pkhd1,
Plcb4, Plin4, Plk4, Plscr2, Pogk, Pola1, Pole, Polq, Prc1, Prdx4, Prex2, Prim1, Prkar2b, Psmc6, Pwwp3b, Tns1, Racgap1, Rad51ap1, Rasgrp3, Rbbp8, Rbl1, Ripor2, Robo1, Rpa1, Rrm2,
Rtel1, Samhd1, Scd1, Sdc3, Septin11, Serpinb9, Sgo1, Sgo2a, Shank2, Shcbp1, Shmt1, Sinhcaf, Slc12a7, Slc25a13, Smc2, Smc4, Sms, Socs2, Sox11, Spag5, Spc25, Spdl1, St3gal5, Stk39, Suv39h2,
Syne2, Tcaf1, Tceal8, Tenm3, Tgfb2, Thbs1, Thbs3, Thsd7a, Ticrr, Tnc, Top2a, Tpx2, Trim46, Trip13, Tspan12, Ttk, Tuba1a, Tubb2b, Uhrf1, Usp1, Vcan, Vrk1, Wipf1, Wnt4, Xrcc5

Study: GSE113178
